Organism: Homo sapiens
Source: CM4AI KOLF21J CRISPRi Gene Perturbation Atlas, Harmonizome

Up-regulated genes (265):
ABCA10, ABCA9, ABCG8, ABHD17A, ABI3BP, ACE2, ADAM33, ADAMTSL3, ADGRD2, ADRA1A, AKAP13, ALDH7A1, ALOX12B, AMER2, ARL13B, ARR3, ART1, ASB4, AVP, AZU1, BFSP2, BRAF, BRIP1, C12orf57, C2CD4B,
C8orf48, CACNG1, CAPSL, CATSPERB, CCDC121, CCL2, CCL27, CCR6, CD200R1, CDH22, CEACAM16, CERS5, CFAP299, CHRNA6, CHRNB4, CIMIP6, CLDN16, CLDN5, CLEC2A, CLEC4D, COL15A1, COXFA4L2, CPA2, CSAG1, CSRP3,
CSTL1, CTNND2, CTXN2, CTXND2, CXCL2, DAND5, DCT, DLX6, DNAJC19, DRC1, DRC10, DUSP28, DUXB, DYNAP, ECE2, EDEM3, EDRF1, EFCAB12, ELF1, ELK4, EPCAM, EPX, ERAP2, ERCC5, ERICH6,
FADS6, FAM171A1, FARSA, FLT3LG, FNDC9, FPR1, FRAT1, FRG2C, FYB2, GABRB1, GDF6, GFI1B, GFPT1, GGACT, GJA9, GLDN, GLIS3, GOLGA5, GOLGA8N, GPD1, GPR146, GRXCR2, GSDMA, GSG1L, GSTT2,
GZMK, HCFC1, HCRT, HELQ, HEXIM1, HEY1, HGD, HHIPL2, HIF1A, HNRNPA1L3, HPSE, HSPA5, IHO1, IL12RB1, IL21R, IL2RB, IL31RA, IL5, ITGAL, KANSL3, KAZALD1, KCNC2, KCNJ1, KCTD1, KLF9,
KLHDC1, KLHL26, KLLN, KLRF1, LCP1, LGR5, LHX9, LINC02798, LMNTD1, LOC114841035, LOC124903233, LRRC24, LRRC63, MAGEA2, MAGEA4, MANSC1, MMP12, MPL, MRPS15, MS4A15, MSLN, MTAP, MTARC2, MTMR11, MTX1,
MXRA5, MXRA8, MYBPC1, MYO16, NAP1L4, NCK1, NHLRC4, NIBAN1, NMUR2, NOP9, NOXRED1, NT5DC4, NUTM2A, OAS3, OIT3, OR10R2, OR14A2, OR4D1, OR51L1, OR6A2, OTUD7A, OVCH1, P4HA1, PAIP2B, PARP4,
PAX3, PCDH12, PCDHB14, PDZD9, PIK3C2G, PLCE1, PNMA8C, POF1B, POU2AF1, POU2F3, PPM1E, PPY, PRR13, PRSS53, PSD4, PTGFR, PTK6, PTPN7, RFX8, RIIAD1, RIPK4, RLN1, RPL3L, RRH, RSPH6A,
SCAF11, SCG2, SCN2A, SDCBP2, SEC13, SEPTIN12, SERBP1, SERP2, SERPINB8, SERTM1, SFTPD, SH2D7, SIX3, SLC11A1, SLC1A2, SLC22A11, SLC22A9, SLC35G6, SLC3A2, SLC9A3, SLITRK1, SLX1B, SNRK, SOHLH1, SRSF4,
SSBP2, SSTR3, STARD4, STC2, SUGCT, SULT1A4, SYDE1, TAS1R1, TBCK, TCP11L2, TEKT1, THTPA, TLX3, TM4SF19, TMEM238L, TMEM255A, TMEM275, TMPRSS4, TMPRSS6, TNFSF15, TP53INP2, TPPP, TRPC7, TTC24, TUBB1,
UBQLNL, UCP3, UGT2A1, USP18, VMO1, VWA5B2, WDHD1, WFDC11, WNT4, ZC3H7B, ZFP92, ZNF503, ZNF624, ZNF750, ZNF875

Silenced gene: CIAO1
